Silenced gene: FOXN2
Species: Homo sapiens
Database: CM4AI KOLF21J CRISPRi Gene Perturbation Atlas, Harmonizome

Up-regulated genes (217):
ABCB11, ABRA, ADARB2, ADGB, ANKRD13A, ANKRD63, ANO5, APOB, APOBEC3H, ASDURF, ASTL, ATP6V1C2, BCLAF3, BLTP2, BTC, BTG4, BUB1B-PAK6, C1orf94, C20orf144, C2orf78, CACNG3, CACYBP, CAPS, CCDC78, CCDC97,
CD160, CD300LG, CD80, CELA1, CFAP97D1, CGA, CHST15, CLEC19A, CLEC2A, CLEC4G, CLOCK, CLRN1, CLU, CMPK2, CNGB1, CNOT7, CNR2, CNTNAP1, CSNK2A3, CTXN1, CYSLTR1, DHRS7C, DIRAS2, DNAAF6, DNAAF9,
DNAJB13, DUSP10, EFNB3, EGR2, EHF, EMP3, EPHB3, ERLIN1, FAM9C, FBP1, FCMR, FFAR4, FITM1, FLOT1, FMR1NB, FNDC1, FNDC8, FUT3, GALP, GCSAML, GDF6, GHRH, GNL2, GP1BB, GPAT2,
GPBAR1, GPR35, GPR52, GPR6, GRIA2, GRK3, GXYLT2, H2BW1, H3C13, H3C4, HCST, HMGCS2, HS2ST1, HS3ST6, HSPB3, HTR3B, IL2RA, IL33, IL36G, IL6, IQCK, ISM2, ITGBL1, ITIH6, KCNJ1,
KCNJ4, KCNJ9, KCNK18, KISS1, KL, KLHL41, KRT76, LAMB3, LAPTM5, LIPK, LOC124904542, LRRC17, LRRC24, LTA, MAFA, MAGEB1, MAPK11, MDGA1, MFAP5, MIA, MISP, MT3, NANOS2, NDUFAF1, NFKBIB,
NMT1, NPEPPS, NPIPA8, NT5DC4, NWD1, OASL, ORM2, PACS1, PADI1, PAPOLB, PCDH8, PHAX, PKDREJ, PLA2G12B, PNMA8C, POF1B, PPBP, PRDM1, PRF1, PROC, PRR20G, PRR23A, PRR4, PRSS33, PRSS54,
PSD2, RAB3IL1, RAP1GDS1, RFPL2, RHOH, RSPO2, S100A3, S100Z, SCNN1G, SCPPPQ1, SCRT1, SERPINA10, SERPINA11, SERPINB11, SERPINB3, SETD5, SIN3A, SLC1A1, SLC23A3, SLC25A52, SLC26A1, SLC28A3, SLC39A12, SLC52A1, SLC6A2,
SLC7A9, SLCO1C1, SLPI, SMIM35, SMIM5, SPATA9, SYNGR4, TCF12, TEX101, TGM3, TGM5, TGM6, THAP2, THUMPD2, TLE6, TMEM225B, TMEM255A, TMEM270, TNFRSF4, TPBGL, TPRA1, TRDMT1, TREX2, TRHR, TRIM55,
TTLL8, UBOX5, UPF3B, UTS2R, VAV1, VWA3B, VWC2L, WEE2, WT1, XKR3, XXYLT1, ZC3H11B, ZC3H4, ZG16B, ZGRF1, ZNF44, ZNF574
